Set: mL347
Species: Homo sapiens
Database: Harmonizome dataset DeepCoverMOA Drug Mechanisms of Action
Link: https://pubchem.ncbi.nlm.nih.gov/compound/44577753
Set type: drug perturbation
Association: gene-small molecule associations by differential expression of gene following small molecule perturbation
Measurement: protein expression by mass spectrometry

High expression (99):
C4BPA, APOE, F13A1, RGN, F5, FN1, F2, RAB40C, HBA1, ANKH, PBLD, TMOD2, ABHD2, BRD9, NR4A1, ECM1, TNNI2, HS3ST1, MYL3, BTBD7, ZBTB25, TINAGL1, FOSB, TACSTD2, PYGM,
MYH3, HSPG2, PLPP3, COL18A1, ARG2, PDE7A, HIPK3, EXT1, MRC2, METRN, IQCJ-SCHIP1, STN1, PREX1, TSPAN33, ZNF337, NR4A2, APOB, CYBA, TMEM260, FGFR4, S100A5, VTN, FBXO31, ZFP36, PAH,
KDM6B, ZSCAN25, C1QTNF3, MFGE8, C14orf93, FCHO1, FOXC1, SLC16A10, PRKCH, E2F8, ZNF791, OBSL1, INPP5J, COL1A2, LTN1, ODAD2, CORO1A, TRIB1, DOCK4, LPIN1, DUSP6, CA3, SLC31A1, PLEKHB2, CPN1,
KMT5B, STARD4, LZTS1, LRFN4, NUDT18, UPP1, FAN1, ELL3, MT1F, KCTD12, MYO18B, CCDC158, NUCKS1, H1-6, FBP2, NKD2, GALNT10, TSPAN3, SLC41A3, ZNF33A, NADK, CYP24A1, CNTNAP3, MACIR

Low expression (100):
- ANKRD20A4P (ankyrin repeat domain 20 family member A4, pseudogene)
- ANKRD36 (ankyrin repeat domain 36)
- HOXA10 (homeobox A10)
- ALPK3 (alpha kinase 3)
- VAV1 (vav guanine nucleotide exchange factor 1)
- IQCB1 (IQ motif containing B1)
- RHOBTB3 (Rho related BTB domain containing 3)
- SLC2A3 (solute carrier family 2 member 3)
- KIAA0513 (KIAA0513)
- SLX4 (SLX4 structure-specific endonuclease subunit)
- TPM1 (tropomyosin 1)
- RMI2 (RecQ mediated genome instability 2)
- HFE (homeostatic iron regulator)
- ELAPOR2 (endosome-lysosome associated apoptosis and autophagy regulator family member 2)
- SEMA3F (semaphorin 3F)
- MT2A (metallothionein 2A)
- CALU (calumenin)
- SNPH (syntaphilin)
- BAIAP2 (BAR/IMD domain containing adaptor protein 2)
- TNNI3K (TNNI3 interacting kinase)
- BTBD10 (BTB domain containing 10)
- MED30 (mediator complex subunit 30)
- SYNPO (synaptopodin)
- EFCAB14 (EF-hand calcium binding domain 14)
- CDK2AP1 (cyclin dependent kinase 2 associated protein 1)
- ALG13 (ALG13 UDP-N-acetylglucosaminyltransferase subunit)
- SULF2 (sulfatase 2)
- STK17B (serine/threonine kinase 17b)
- GDF15 (growth differentiation factor 15)
- ARHGEF40 (Rho guanine nucleotide exchange factor 40)
- GDA (guanine deaminase)
- SRXN1 (sulfiredoxin 1)
- FHIP1A (FHF complex subunit HOOK interacting protein 1A)
- CST6 (cystatin E/M)
- CYLD (CYLD lysine 63 deubiquitinase)
- RNF115 (ring finger protein 115)
- ZNF483 (zinc finger protein 483)
- CECR2 (CECR2 histone acetyl-lysine reader)
- EPHA4 (EPH receptor A4)
- GTF2IRD1 (GTF2I repeat domain containing 1)
- S100A10 (S100 calcium binding protein A10)
- ALDH1A3 (aldehyde dehydrogenase 1 family member A3)
- NCOA1 (nuclear receptor coactivator 1)
- CCN1 (cellular communication network factor 1)
- OCLN (occludin)
- UBE2L6 (ubiquitin conjugating enzyme E2 L6)
- ANTXR2 (ANTXR cell adhesion molecule 2)
- TRIM15 (tripartite motif containing 15)
- CDC42EP3 (CDC42 effector protein 3)
- NES (nestin)
- SLC3A2 (solute carrier family 3 member 2)
- UBAP1 (ubiquitin associated protein 1)
- PTK2B (protein tyrosine kinase 2 beta)
- IRAK2 (interleukin 1 receptor associated kinase 2)
- MSLN (mesothelin)
- ADGRF1 (adhesion G protein-coupled receptor F1)
- DNAJC24 (DnaJ heat shock protein family (Hsp40) member C24)
- ABHD18 (abhydrolase domain containing 18)
- SIAH2 (siah E3 ubiquitin protein ligase 2)
- TP73 (tumor protein p73)
- KIAA0232 (KIAA0232)
- MINDY2 (MINDY lysine 48 deubiquitinase 2)
- SERPINE1 (serpin family E member 1)
- ITGA7 (integrin subunit alpha 7)
- PPP1R14C (protein phosphatase 1 regulatory inhibitor subunit 14C)
- PER2 (period circadian regulator 2)
- GPC1 (glypican 1)
- NUDT14 (nudix hydrolase 14)
- GLCCI1 (glucocorticoid induced 1)
- ZNF566 (zinc finger protein 566)
- E2F7 (E2F transcription factor 7)
- GAS6 (growth arrest specific 6)
- SUMO2 (small ubiquitin like modifier 2)
- FLCN (folliculin)
- VASN (vasorin)
- CCDC150 (coiled-coil domain containing 150)
- SMAD3 (SMAD family member 3)
- SHB (SH2 domain containing adaptor protein B)
- CCDC9B (coiled-coil domain containing 9B)
- HERPUD1 (homocysteine inducible ER protein with ubiquitin like domain 1)
- TNFAIP1 (TNF alpha induced protein 1)
- UNKL (unk like zinc finger)
- SOD1 (superoxide dismutase 1)
- RBPJL (recombination signal binding protein for immunoglobulin kappa J region like)
- ADARB1 (adenosine deaminase RNA specific B1)
- VAMP8 (vesicle associated membrane protein 8)
- HNRNPK (heterogeneous nuclear ribonucleoprotein K)
- CCDC9 (coiled-coil domain containing 9)
- UROS (uroporphyrinogen III synthase)
- SMPD2 (sphingomyelin phosphodiesterase 2)
- CCS (copper chaperone for superoxide dismutase)
- MIEN1 (migration and invasion enhancer 1)
- UBN1 (ubinuclein 1)
- MOCS1 (molybdenum cofactor synthesis 1)
- HPCAL1 (hippocalcin like 1)
- FKBPL (FKBP prolyl isomerase like)
- CD58 (CD58 molecule)
- COMMD9 (COMM domain containing 9)
- AMOT (angiomotin)
- ID1 (inhibitor of DNA binding 1)
